SP100 (DataSet_01_82)
Homo sapiens, KnockTF

Method: differential expression after knockdown or knockout of a transcription factor or cofactor; direction is not given

Most changed genes, in the source's order (500):
INHBE, GDF15, TAC1, UTS2, S100P, ASS1, DDIT3, CNTN4, AREG, SLC22A15, IL24, LRRC17, TXNIP, ALDH1L2, UPP1, TRIB3, CCNA1, TSLP, SGCG, EGR1, ATF3, PCK2, NUPR1, CTH, SESN2,
SLC3A2, PPP1R15A, MID1IP1, CLDN1, LIF, PTPRZ1, TXK, PMAIP1, SERPIND1, MAP1B, PCDH9, NIBAN1, MGP, CAMTA2, SP100, ROPN1, MIX23, FAM13B, TUBE1, CEBPG, ARHGEF2, ECM2, PSPH, CXCL3, GADD45A,
AKNA, JAG1, GBA3, CCND1, TMEM154, SYT1, SARS1, ROPN1B, PTPRH, IFRD1, GEM, PHGDH, CDCP1, PHLDA3, VEGFA, LCN2, TCN1, SERPINI1, PDGFA, CHAC1, XAB2, MMP8, BEX2, DUSP5, LOC400655,
COL4A5, SYTL2, FAT3, H1-10, KRT81, IL12A, ITGA1, RCAN1, GFPT1, BHLHE40, CEBPB, KCNJ2, SLC7A5, SCAMP4, MRPL2, DDIT4, ENO2, SYT14, OPHN1, PCDH7, CXCL2, UBE2C, AARS1, IL7, CADPS2,
MIDN, ABAT, SFN, CA9, MAZ, LY96, FOSL1, LOC646903, NEK3, GABRG1, ID2, PTGR2, PLK2, PDGFD, NFIL3, GHR, NRSN2, NLGN1, VGF, EEF1A2, NEK2, KLF4, JDP2, RNF43, ATP10D,
ADAMTS1, PLAGL1, GASK1B, NTS, PLCB4, SKA1, SNAI2, CBS, ARPP21, FUT1, GARS1, TSPAN12, MREG, ID4, PTPDC1, CSGALNACT1, GRINA, LAMP3, RBCK1, RBM47, TPM4, EIF4EBP1, ZNF580, ABHD14B, ATM,
SHTN1, RPL39L, E2F7, CDC42EP5, IER2, C19orf33, ZFP42, DNM1, PCGF1, CARD6, KLF5, FRMD4B, PYCR1, ART3, SPRR2B, PKN1, INCENP, IFIT2, IFT70B, SLC31A1, COL6A2, CENPA, OLIG1, DNM3, H1-0,
MEGF10, LUM, TGFBR2, ATL1, SYT11, LRRK2, YWHAE, SLIT2, CDKN3, SACS, SERPINE1, RHOF, DKK1, FOXD3, PLA2G7, NR4A1, SALL4, REEP1, GRB10, FCMR, RYR1, FAM78B, ZC3H12C, GPT2, BARX1,
YARS1, WARS1, CCPG1, RCAN2, KBTBD6, INAFM1, MACROD1, TMEM158, PDLIM7, SAMD9, TENT5A, CDH10, GPR37, IFIT3, GJB3, FBXO17, RHBDD1, C3AR1, LOC730101, DYNLRB2, ITGA3, HMGA1, PNKP, DPPA2, COL12A1,
USP21, HLA-DMA, SLC7A11, SMARCB1, FREM2, DNAH14, KCNG1, ENOX1, S100A1, TAF1D, SPTBN2, FLRT3, EPHX1, MICAL2, NHS, F2RL1, PLTP, UCP2, SHMT2, PLXNB3, LRRC10B, IFIT1, CLN5, IL7R, TMSB4X,
TROAP, ASB9, TNFRSF12A, NR2F1, ZYX, MTHFD2, SLFN5, ARC, TM2D2, FN1, A2M, SMPX, C8orf48, PTPRO, GPSM2, NOVA1, LDLR, SMOX, HMCN1, LRP5, H2BC21, MNS1, PI15, LONP1, FKBP7,
TGFB1, SOCS2, TRIM9, DOCK4, STRADB, LSR, EPHA2, PDE2A, ZFP36, PAM16, DEPP1, PALM, FXYD7, JAKMIP2, XKR7, RNF19B, ABCA1, AKR1C3, SPAG4, UBR3, FRMD6, HERC4, ZNRF3, RCBTB2, DNAH3,
IRAK1BP1, PDE6A, MMP1, ARRDC4, HERPUD1, GOT1, VLDLR, TMEM117, CASP6, MTA1, IDH2, ICAM3, ATG12, ST8SIA4, IL32, KLF13, PLEKHH1, UBE2M, ANKFN1, LONRF2, GRIA2, RGL1, TMEM200A, TMEM170B, ATR,
C5orf58, SYTL1, GALNT7, SUSD5, ARHGEF26, GIPC1, ERN1, PRICKLE3, FBXO33, TFPI2, ANKRD36B, AVPI1, PPP1R1B, SOBP, FBN1, SCD5, ATP6V0E1, FAHD1, HCFC1R1, LCTL, GIT2, ARHGAP42, ENTREP1, NCALD, TRAPPC2,
H3-3A, QSER1, MAP1S, LDHAL6A, LIN28B, HMMR, GLDC, H2BC12, ITGB8, TMEM14A, SF3A2, ANKRD45, PPM1H, IFNAR1, TES, CNOT3, C2orf76, LMNB1, ZC3HAV1, RTP4, MYO5A, EML1, IGFBP4, PPDPF, JUNB,
CNN2, UTP23, TCEA1, FZD3, FSIP1, TMEM181, CTSK, RTN3, TLR3, PCYOX1, UBE2S, IGLL3P, IRF2BP2, LARP6, AURKB, CCNB2, KIF2C, CDK6, CHCHD10, PHLDB2, IL20RB, EPM2AIP1, GLIPR1, EPHB1, ADGRB2,
PALM2AKAP2, UBE2QL1, ADGRL4, REEP4, MAN1A2, ZFPM2, NEDD4L, SLC1A5, BTN3A3, CCNE2, ODAD4, EYA1, GNL3L, TLE4, ZNF652, CILK1, TIAM1, CARM1, LOC644656, PUS7, FAM117B, GRPEL2, RCN1, DGKH, AGL,
CLCN1, BNC2, TNS3, DKFZP586I1420, ANKRD37, CD9, AIM2, ATG14, ANK3, PGBD1, ADM, ACTL7B, BMP2, LOC100131347, IL18R1, TP53, LOC374443, LLPH, ITIH5, FREM1, NFKB2, TMEM87B, GLUL, CD96, PAG1,
MAL2, FKBP10, NEFL, FAABTP, NCAM2, HIPK3, ZNF702P, PRC1, TNFRSF21, IMP3, PIK3C2B, SLC43A1, ITPR2, MYEOV, PRKAB2, SPNS3, NXF1, TGFB1I1, TCTN2, REV3L, MFSD1, ZNF350, RAD23A, TMPRSS15, UQCRC1,
ADI1, KBTBD3, BIRC3, PIM3, DNAJA1, EVI5, CEP70, ABCC5, SRD5A1, CHRNA9, CEP55, VAV3, PDE10A, BMPR2, U2AF1L4, TMOD2, COL6A3, LGR4, CERK, MAP2K2, PPFIBP1, TFRC, NFIX, ELP1, SORCS1
